Gene list: prochlorperazine-1640
Species: Homo sapiens
Database: Enrichr library Old CMAP
Set type: genes differentially expressed after treatment with a drug or compound
Resource: http://www.broadinstitute.org/cmap/

Up-regulated or higher (100):
- HOMER3 (homer scaffold protein 3)
- CLBA1 (clathrin binding box of aftiphilin containing 1)
- TRIM2 (tripartite motif containing 2)
- TESC (tescalcin)
- TSC22D4 (TSC22 domain family member 4)
- CFLAR (CASP8 and FADD like apoptosis regulator)
- RELB (RELB proto-oncogene, NF-kB subunit)
- LINC03124 (long independently transcribed non-coding RNA 3124)
- MARK4 (microtubule affinity regulating kinase 4)
- PLA2G4C (phospholipase A2 group IVC)
- USP36 (ubiquitin specific peptidase 36)
- DTNA (dystrobrevin alpha)
- PLEKHB1 (pleckstrin homology domain containing B1)
- SQLE (squalene epoxidase)
- PLCD1 (phospholipase C delta 1)
- MVK (mevalonate kinase)
- PTPRA (protein tyrosine phosphatase receptor type A)
- IDI1 (isopentenyl-diphosphate delta isomerase 1)
- PIDD1 (p53-induced death domain protein 1)
- SLCO3A1 (solute carrier organic anion transporter family member 3A1)
- YY1 (YY1 transcription factor)
- WLS (Wnt ligand secretion mediator)
- H2BC11 (H2B clustered histone 11)
- CDC42EP2 (CDC42 effector protein 2)
- FBXO2 (F-box protein 2)
- MED20 (mediator complex subunit 20)
- ZCCHC24 (zinc finger CCHC-type containing 24)
- CORT (cortistatin)
- PRKAR2A (protein kinase cAMP-dependent type II regulatory subunit alpha)
- TRAK1 (trafficking kinesin protein 1)
- INSIG1 (insulin induced gene 1)
- PLCB1 (phospholipase C beta 1)
- F3 (coagulation factor III, tissue factor)
- NDE1 (nudE neurodevelopment protein 1)
- ADPRM (ADP-ribose/CDP-alcohol diphosphatase, manganese dependent)
- HBEGF (heparin binding EGF like growth factor)
- PPP2R3A (protein phosphatase 2 regulatory subunit B''alpha)
- SLC27A6 (solute carrier family 27 member 6)
- MTNAP1 (mitochondrial nucleoid associated protein 1)
- LDLR (low density lipoprotein receptor)
- BAZ1B (bromodomain adjacent to zinc finger domain 1B)
- DUSP4 (dual specificity phosphatase 4)
- SAT1 (spermidine/spermine N1-acetyltransferase 1)
- POFUT1 (protein O-fucosyltransferase 1)
- ULK2 (unc-51 like autophagy activating kinase 2)
- IL4R (interleukin 4 receptor)
- GLRX (glutaredoxin)
- HMGCS1 (3-hydroxy-3-methylglutaryl-CoA synthase 1)
- CATSPERZ (catsper channel auxiliary subunit zeta)
- MSMO1 (methylsterol monooxygenase 1)
- MCOLN3 (mucolipin TRP cation channel 3)
- NEK3 (NIMA related kinase 3)
- BAHCC1 (BAH domain and coiled-coil containing 1)
- S100A8 (S100 calcium binding protein A8)
- H2AJ (H2A.J histone)
- RAB11FIP2 (RAB11 family interacting protein 2)
- F2R (coagulation factor II thrombin receptor)
- MYL4 (myosin light chain 4)
- IFIT5 (interferon induced protein with tetratricopeptide repeats 5)
- KLHL24 (kelch like family member 24)
- MYCL (MYCL proto-oncogene, bHLH transcription factor)
- OPTN (optineurin)
- LOC171220
- ARHGEF9 (Cdc42 guanine nucleotide exchange factor 9)
- NFKBIB (NFKB inhibitor beta)
- ZNF286A (zinc finger protein 286A)
- ATG4B (autophagy related 4B cysteine peptidase)
- PAPPA2 (pappalysin 2)
- LPIN1 (lipin 1)
- CXCR4 (C-X-C motif chemokine receptor 4)
- ULBP2 (UL16 binding protein 2)
- CYP1A1 (cytochrome P450 family 1 subfamily A member 1)
- PRNP (prion protein (Kanno blood group))
- H3C2 (H3 clustered histone 2)
- CCNG2 (cyclin G2)
- HMOX1 (heme oxygenase 1)
- ARAP2 (ArfGAP with RhoGAP domain, ankyrin repeat and PH domain 2)
- SCD (stearoyl-CoA desaturase)
- KCNK10 (potassium two pore domain channel subfamily K member 10)
- CNOT4 (CCR4-NOT transcription complex subunit 4)
- ATP6V0A1 (ATPase H+ transporting V0 subunit a1)
- HNMT (histamine N-methyltransferase)
- AKR1C1 (aldo-keto reductase family 1 member C1)
- APP (amyloid beta precursor protein)
- LIN7B (lin-7 cell polarity scaffold B)
- JPT2 (Jupiter microtubule associated homolog 2)
- MDM2 (MDM2 proto-oncogene)
- TMEM259 (transmembrane protein 259)
- CDK3 (cyclin dependent kinase 3)
- ASIC1 (acid sensing ion channel subunit 1)
- MBNL2 (muscleblind like splicing regulator 2)
- CTSK (cathepsin K)
- LZTFL1 (leucine zipper transcription factor like 1)
- ARID3B (AT-rich interaction domain 3B)
- PLA2G3 (phospholipase A2 group III)
- SLC7A11 (solute carrier family 7 member 11)
- ERO1A (endoplasmic reticulum oxidoreductase 1 alpha)
- IGL (immunoglobulin lambda locus)
- DDIT4 (DNA damage inducible transcript 4)
- ETAA1 (ETAA1 activator of ATR kinase)

Down-regulated or lower (100):
WDR91, POLE, CEP97, ATAD3A, CAMTA2, GNL3LP1, CLSPN, SGK1, WDCP, ZNF85, MAST3, MC1R, OR7E47P, THBS3, NPFFR1, CPSF7, ABHD14A, PLCB3, CLCF1, SMARCD3, AAR2, LINC00115, SLC9A2, ANP32A-IT1, PIP5K1C,
FAAP100, ERI3, ZBED1, SCAMP5, SPIDR, IRF6, DCP1A, TMEM184C, TPCN1, POR, SMPDL3B, PARD6A, LRIG1, CLN6, SH2D4A, PPP1R13L, MON1B, LOC728855, IL15RA, RPS6KA4, MMP15, FAAP24, DNM1, CYP20A1, PTPRU,
ERN2, PGGT1B, SETD1A, MNX1, URGCP, MACROH2A2, SARS2, CTDP1, RAPGEFL1, CCDC15, APH1B, ABCC6, GUSBP3, FBXL2, PRICKLE3, NUP42, RGS19, DGCR11, DDX54, LMNB1, DNAJC24, PLIN3, XPC, MYO1D, ITPKB,
OTUD3, EIF5A2, CEBPA, FUZ, LRFN3, F8, NKAIN1, MAFB, ZNF813, ZBTB38, TET3, GIT1, SLC46A3, TNS2, ABLIM3, ACVR2A, SOX12, BCL2L2, BAHD1, KDM5C, DZANK1, MAP3K20, AP1G2, MAP9, MYL5
